Set: ATP2A2
Species: Homo sapiens
Database: Harmonizome dataset LINCS L1000 CMAP CRISPR Knockout Consensus Signatures
Description: ATPase, Ca++ transporting, cardiac muscle, slow twitch 2. This gene encodes one of the SERCA Ca(2+)-ATPases, which are intracellular pumps located in the sarcoplasmic or endoplasmic reticula of muscle cells. This enzyme catalyzes the hydrolysis of ATP coupled with the translocation of calcium from the cytosol into the sarcoplasmic reticulum lumen, and is involved in regulation of the contraction/relaxation cycle. Mutations in this gene cause Darier-White disease, also known as keratosis follicularis, an autosomal dominant skin disorder characterized by loss of adhesion between epidermal cells and abnormal keratinization. Alternative splicing results in multiple transcript variants encoding different isoforms. [provided by RefSeq, Oct 2008] (NCBI Entrez Gene Database, 488)
Link: https://ncbi.nlm.nih.gov/gene/488
Set type: gene perturbation
Association: gene-gene associations by differential expression of gene A following perturbation of gene B
Measurement: gene expression by L1000 assay

Increased expression (250):
AQP3 TACSTD2 GJA1 CHI3L1 ZNF395 TMEM45A AHNAK2 CXCL14 THBS2 GREM1 CXADR DSP TPBG LTF SERPINE2 CFB CEMIP PPP3CA ROBO1 GPNMB MSMO1 AUTS2 AGTR1 PRDX2 LOX
SORL1 BCAT1 TGFBR3 COLEC12 FBN2 CCNF SERPINB2 PITX3 AGT PERP GRB7 CDCA4 NUSAP1 MEIS2 GCH1 QPCT ARNT2 S100A2 TLCD3A CHN2 YAP1 CLEC2B PITPNC1 SLC27A3 CYBRD1
SC5D SDC2 SLC38A2 BBOX1 AZGP1 RFX5 CA2 KCNE4 BTF3P11 OSBPL10 SLC7A11 DHCR7 SLCO3A1 LGALS3 IARS2 KRT15 SYNM NXN CRABP2 TCIM CEP57 S100A4 CALD1 LDLR CLEC5A
PPL TNC NNMT CCL2 TGFBI PDZK1IP1 CSTA TRAM1 DSG1 NT5E MRC2 ZNF652 AMDHD2 CDC42SE1 STK10 MREG ATP2B4 DMTF1 HACD3 NELL2 ASNS SQLE GALNT6 PLEKHA5 ANXA2
HOPX ARG1 BTN3A3 CLC LOXL2 ITGA4 NIBAN1 HS2ST1 HMGCS1 IDI1 OSBPL3 SH3YL1 VEGFA FCGBP CD99 LSS SLC7A5 CDK14 LPAR1 FGFR3 DOK5 TNIK EMP2 ACKR4 INSIG1
TRIM2 P4HB PYCARD ZFP36L1 RORA HMGA1 MKNK2 UAP1 DPP4 CDC42 FST ADAMTS1 RCN2 TMEM47 GATA3 UGT2B28 KCNJ15 RUNX1T1 FZD7 HLA-DPA1 S100A10 CHST15 GNLY FLOT1 ALOX5
KIT DLG1 DCLK1 EMP3 DDIT4 AKAP12 MAP3K7CL C1R NELL1 SERPINB5 EPHA4 FGFR1 TUBB2A TPM4 MXRA7 ELANE ADAM12 KLK7 TWSG1 SCGB1D2 GOLGA8A TM4SF1 MYOF UNC13B SLC1A1
CAST STC1 WNT5A MELK AHNAK SERPINH1 PXDN TRIM29 WNT5B DHRS3 LTBP1 PTPRZ1 CD96 SYNE3 CRAT ANXA2P2 RAP1GDS1 SKAP2 FBN1 DEFA5 GATM DAXX HTRA1 PTPRG PNN
FGF2 STOM CD40 MTCL1 SDC1 TFF1 HCRT GRIA2 KLK10 CD36 NPIPB3 DKK3 ADM COMT CERS2 ABCC3 CDC25B SERPINI1 MAFB TAP1 TBX3 GBE1 NPTX1 PLA2G4A ANXA3
CRYBG1 ANKS1B PLAAT4 CD320 CALML5 PCK2 PTPN13 REG1A KCTD12 WDR6 NSDHL MAPK1 OPHN1 DLG5 DNAJC12 DSC2 LPAR6 LINC00623 TCEA1 CFI HAT1 S100A14 DPAGT1 PCSK1 C1RL

Decreased expression (250):
PWP1, MYH11, AREG, HSPA1A, MT1X, DENND2D, PLK2, FIS1, ABCG1, APOD, KLF10, NOTCH1, TMSB15A, MT1E, BAMBI, VAV3, SLC26A2, FXYD6, CMAHP, AQP8, RFC5, RBM47, ZBTB10, TNFSF10, CCL18,
CHKB, ID1, AOC1, U2AF1, PFN2, RB1, CHRDL1, SPINK2, GNG4, RRAGD, FAM216A, ACTA2, MS4A6A, RPA3, PPP1CC, ASCL1, GNPTAB, EHHADH, PRR7, CEACAM7, SNX11, SLC26A3, MS4A12, SLC25A3, MAPKAPK5,
RPS4Y1, PRDM4, CELF2, MYB, ISCU, EOLA1, EGR2, ICAM2, SYT1, PELI1, SH3TC1, CD93, TNFSF13, VWF, CD177, LTA4H, PSMD10, C1QA, DNAJB2, MS4A4A, POLG2, CES1, IGFBP1, NFAT5, MT1M,
ZBTB43, PIGR, DPYSL3, FXYD2, MARCO, MT1H, TLK2, PTBP2, ALDH2, PCDH9, MPHOSPH9, TIMM17B, SSH1, MT1F, MT1HL1, AOC3, SIRT3, C1QB, RNF144A, ISOC1, NUP37, MCOLN1, ARHGAP44, GSPT2, RAB11FIP1,
TTC39A, EIF5B, SAT1, PRPF4, PNMA8A, AIF1, NDRG2, IL13RA2, PLTP, RARRES2, HTR2B, CIAPIN1, SLC46A3, AKAP7, PAGE4, BEX3, JAG1, NAT10, TNIP1, ZNF274, CYRIA, STAB1, IGF1, SLIT1, CDK2AP1,
PPP1R13B, EOLA2, ERP29, KIF14, TDG, ARL4A, ADO, TIE1, CDA, SNAP25, ACOT9, PLAAT1, TAOK3, C14orf132, DCX, ARPC3, EFHD1, FOSB, TXNL4B, ADGRE1, DAPK1, HOXB13, CSTF2T, MBL2, EPHX1,
RALGDS, CA4, ENPP2, ODC1, TFCP2L1, ADGRF5, NANS, FAM107A, MAOA, CD200, CCN2, MT1G, PTPRO, CCDC47, CRY1, NCOR2, PPARGC1A, MAGEH1, SRC, ISG15, SLC35A3, CD4, LITAF, UBE2N, CTBS,
ORC5, ATG3, LEFTY1, SELP, COX15, TMEM176B, ENDOG, KCNQ2, TRIAP1, SCARB1, PDE9A, SCGB1A1, RGS5, BLTP2, SNRPF, RNPS1, EPB41L4B, WASHC4, PDE8B, BMP7, SESN1, ETFB, IER5, ZBTB24, MAGEB2,
ZCCHC8, NUP58, IRF4, PPM1D, GAPDH, GPI, FCN3, AKT3, EPB41L3, FUS, TBC1D1, DIABLO, UBB, POP5, CBLL1, PCSK1N, SMS, SNX10, PER2, PDGFRB, C9orf78, PLCB4, BUD23, GPR137B, CDK17,
SERPING1, GPX1, NOAZFP, CHP1, CFAP20, DNMBP, SEC14L1, PLPPR1, NAP1L2, NAP1L1, AGR2, NUDT11, NCAN, ASPN, UBE2D1, ANKRD11, CHD7, RNF10, CD163, HECTD4, PTGER4, RNF41, USP22, PRPS2, PRKAB1
